Set: CPC018 HT29 6H-BRD-K77830450 (forskolin)-10.0
Species: Homo sapiens
Database: Enrichr library LINCS L1000 Chem Pert
Set type: genes differentially expressed after treatment with a drug or compound
Resource: https://clue.io/

Up-regulated or higher (28):
ABHD6, ADH5, AMACR, APBB2, ARHGAP35, ASMT, ATXN7L1, BAX, BHLHE40, CACNA1D, CASP10, CD44, CHERP, CLCNKB, CLDN7, CPS1, DNAJC4, GCAT, GFRA2, LOXL1, NOS3, OR10J1, PRB1, TRAPPC6A, ZNF787,
ZNHIT3, ZSCAN12, ZSCAN16

Down-regulated or lower (13):
UBQLN2, DNAH6, ALDH18A1, CDH3, NQO2, ALDH7A1, DSG2, MAGI1, LRPAP1, POLG2, SPAG7, PHKA1, ZKSCAN5
